# CDIPT

Organism: Homo sapiens
Source: Harmonizome dataset CM4AI KOLF21J CRISPRi Gene Perturbation Atlas
Set type: gene perturbation
Association: gene-gene perturbation associations by differential expression of gene A following perturbation of gene B
Measurement: gene expression by RNA-seq

CDP-diacylglycerol--inositol 3-phosphatidyltransferase. Phosphatidylinositol breakdown products are ubiquitous second messengers that function downstream of many G protein-coupled receptors and tyrosine kinases regulating cell growth, calcium metabolism, and protein kinase C activity. Two enzymes, CDP-diacylglycerol synthase and phosphatidylinositol synthase, are involved in the biosynthesis of phosphatidylinositol. Phosphatidylinositol synthase, a member of the CDP-alcohol phosphatidyl transferase class-I family, is an integral membrane protein found on the cytoplasmic side of the endoplasmic reticulum and the Golgi apparatus. Several transcript variants encoding different isoforms have been found for this gene. [provided by RefSeq, Nov 2013] (NCBI Entrez Gene Database, 10423)

Increased expression (243):
FAM187B, FGR, SLCO2B1, KLK5, DRP2, CA9, S100B, DEFB134, C2CD4A, GRIN2C, NFAM1, TNFSF15, OR2B6, ABCG8, LRRD1, GRIN1, PLCZ1, SLC39A12, PADI4, TENT5D, ORM2, ALOX12B, OTX1, TNFSF9, JAML,
TEKT2, FAM114A2, PI16, ZNF467, BOLA2, GALP, PLIN1, IL22RA1, SLC6A18, DUXB, ZC3H11B, ZACN, SIGLECL1, COLEC10, NPAP1, UCN, TM4SF20, TPH1, PAX6, B3GNT6, HBB, HRG, UMODL1, OR2B11, SHISA7,
ARPP21, RNF133, LDHC, ANKRD34A, MYOM3, NUGGC, UBE2U, ADH1B, RSPO3, TNFSF10, OR9H1, COL3A1, TMPRSS7, TMEM40, ASB4, BDKRB1, LY6K, VSIG8, CCDC42, DYNAP, KRT80, ELOVL3, MYH1, LY6S, C1orf232,
SMIM31, GARIN4, VXN, SPATA46, TLE7, ZNF726, TRAPPC3L, GDF7, LRRC71, PLEK2, HDC, TMEM229A, DDX43, NDUFS5, PRB1, RAET1E, GUCA1C, MEP1A, TPBGL, PCDHA7, RHOXF2, DMP1, SAMD11, VCX3A, CCR4,
TLR1, SCRT2, SIM2, OR2AT4, CD79A, PCDHB11, TMPRSS11F, CSF3R, DCN, OR56A4, CST4, CTAGE15, EHF, COL21A1, BTNL9, C11orf91, IGFBP7, CCL27, LRRC46, PLA2G4E, KRT15, ESAM, P2RX7, DES, FBXO39,
EBF2, ITGBL1, DPRX, GOLGA6D, F2RL3, C8G, ITGB7, SIGLEC15, PRSS33, CTSS, CYTH4, SERPINB3, CASQ2, TTC16, COL6A5, KLK12, PKDREJ, CPA4, POU2AF1, C2CD4B, LMOD2, RAD9B, CFI, RAB40AL, SLC18A1,
GH2, VTCN1, SLC51B, AQP10, HEPACAM, NPAS4, ZPLD1, LRRC38, DMRTC1, PATE2, RNF220, RNF224, FGF17, ANKRD1, ANGPTL3, ADGRF4, OR51I2, ACKR3, PSORS1C1, VPS36, NOTCH4, IGFBP2, TNMD, DHX35, AP5S1,
MYL6, KATNAL2, PNPLA8, SIX5, PSMD6, RPS3, FAM162B, BTBD8, ENOX1, DPH6, ARHGAP30, PDCD6IP, FBXO10, SOD2, SERPINE1, PHYH, UTP18, NFATC2IP, FTH1, MTTP, ENOSF1, TMSB10, ASB18, SNRNP48, SENP5,
FLNB, SVIP, DAB1, ZNF546, TSPAN4, SNRPD1, PDE4D, NEFL, COPG2, TFAP4, GADD45GIP1, HSPE1, RPA3, RHOJ, RNF146, PIGU, KCNQ5, MGAT3, SLC24A5, NRAS, H3C12, RTKN2, OSBPL1A, RSRC1, TMEM209,
DICER1, UPRT, KIF21A, UNC79, RABGGTB, SLC1A1, YIF1B, STXBP5, IKZF2, RALGPS1, DDX11, TNFRSF1A, XKR5, PLAC1, SYTL3, ZNF658, BHMT, LIMD2

Decreased expression (126):
FBXO43 SIRT4 PRSS27 TRAM1L1 KCTD14 HTR3E TNFSF4 XK LRRC55 TEK ZFP36 ING2 IQUB WDR37 NES CYP20A1 TMA16 GPC4 STUM FST KIAA2012 CACNA1F DCUN1D5 HORMAD2 POPDC2
IFITM10 BTLA EPPIN TEC PCDHGA12 C1orf141 PLCXD3 NRROS GDA SP6 TBX20 FCRL5 HIC1 NWD1 RIBC1 OTUD1 CD8B MDC1 TMOD4 ZNF497 SH2D4B EVI2A TTC9B UBXN10 ZFP92
ANKRD65 KCNS1 NLRC3 TTLL13 RBBP8NL IGIP LRRC73 MAEL F5 MCHR2 COL17A1 STK32B ZNF830 UNC5A LATS2 ZNF883 TNFAIP3 BMF ZFYVE28 PEX3 PCLO WASHC2A KIF3C SLC2A12 CSPP1
BIN3 ZNF70 ERN2 NENF GBX1 PCDHA9 CTBP2 MRPS17 GVQW3 FCHSD2 SORBS3 VANGL1 GPR153 LRRC75A NFIL3 SERPINH1 HNF4G PRPSAP1 ZNF17 LUC7L GOLPH3 MRPS2 GDF11 FMO5 STOML1
ZNF774 MYCT1 PLIN5 USP7 ZBTB1 MGLL RIMKLB ZNF688 TEX46 H2BC17 ILDR1 PNP ARMCX4 ZFP36L1 PEX16 TMEM106C PRPF4 COCH GRIP1 AGO1 RAB1B RNF181 RNF38 UBE3D PTCD1
BRSK2
